Set: AB-21-MV93_0.1uM
Species: Homo sapiens
Database: Harmonizome dataset NIBR DRUG-seq U2OS MoA Box Gene Expression Profiles
Description: Dose=0.1uM, Dinoprostone targeting PTGER1, PTGER2, PTGER3, PTGER4 (Novartis, 5280360)
Link: https://pubchem.ncbi.nlm.nih.gov/compound/5280360
Set type: drug perturbation
Association: gene-drug perturbation associations by differential expression of gene following drug perturbation
Measurement: gene expression by RNA-seq

Increased expression (31):
RPLP1, RPS29, RPS10, RPL35, OST4, RPS21, DMAC1, ZNHIT1, COX6B1, ROMO1, FAU, RPS27A, LAGE3, RSL24D1, MT1E, KCNJ3, RPS13, COX5B, RPS19, PHPT1, RPL18, COX6A1, MDH2, TMEM258, RPL38,
MRPL13, RPL27, RPL41, COX8A, RPL18A, UQCR10

Decreased expression (13):
NFKBIA, RPL11, LRRC37B, SPG21, RXYLT1, RBPJ, UBAP2, TOR1B, MYL6, DNAJC11, PRR11, RAB5IF, ZSCAN29
